Organism: Homo sapiens
Source: Enrichr library HDSigDB Human 2021
Set type: gene signatures collected for Huntington's disease research
Resource: https://www.hdinhd.org/

Genes (39):
CALR, H2AC4, RARRES2, GPR17, TMEM100, CCDC117, PRXL2A, BBLN, MKKS, RMDN3, TNC, HSPA1A, RCSD1, HSPB1, EMP2, DPY30, MAL, PDIA4, LAPTM5, PDLIM2, RAB31, XBP1, CD70, H2AC7, HSPA1B,
MYOC, CRELD2, FAM234A, CIB2, FXN, SLC6A13, NNAT, OGN, FMOD, ULK2, H2AC8, CYB5R3, PFKL, CPSF4L

Gene set: Down-regulated Genes In Cerebellum Of Dox Treated FRDAkd Mice At 16 Wk GSE98790
Study: GSE98790
